CPC011 VCAP 24H-trichostatin a-10.0
Homo sapiens, Enrichr library LINCS L1000 Chem Pert

Set type: genes differentially expressed after treatment with a drug or compound
Resource: https://clue.io/

Up-regulated or higher (158):
A4GALT AASS ABCA5 ABCA6 ABCC8 ACAT2 ADCYAP1 ADH5 AKAP9 AKR1C2 AKR1C3 ALAS1 ALDOB ALMS1 ALOX5AP AP1G2 APBA1 APLP1 APMAP APOA1 APOE ARID1A ARL4C ASPH ATP5MJ
ATP6V0A2 ATP6V0E1 ATRX ATXN2L B9D2 BAP1 BEST2 BMP1 BMP15 BZW1 C11orf71 C1orf35 C1QB CACNA1D CAV2 CCDC59 CCKAR CCNA1 CCNA2 CCR1 CCT6A CDC14B CDV3 CEP170 CEP85
CFH CHERP CHMP6 CLEC16A CMPK1 COL1A1 COPZ2 CPN2 CPNE3 CRBN CREB1 CTSS CXCL5 CYP2D6 DDX52 DERA DHRS12 DICER1 DMTN DNAH6 DNMT3L DR1 DYNC1LI1 EDA EDEM2
EGFR EI24 EIF2D EIF4G3 ELP4 ENPP1 EPB41L1 EPHA3 EPS8L1 FAM168B FAM234B FAM53C FAS FBXO5 FOXC2 FRS2 GABRA6 GADD45A GCFC2 GDF10 GHR GK GNAI3 GOLGB1 GTF2E2
GULP1 HCG4B HDC HLA-DRA HSPH1 IGFBP1 IGHM ITGA8 ITGB3 LAMB4 LAP3 LOXL2 LSM14A MACO1 MAP3K4 MELK MTMR8 NFIB NOTCH1 NPAS2 NPAT NPM1 NR2F6 OPRM1 OSGIN1
PLPBP PLXND1 PMPCA PNKP PNLIPRP2 PPIL2 PPP1R15A PPP2R5D PRCP PRKCQ PTK2B PTPRF RAB3GAP2 RARB RASA1 RFC5 RHOV RREB1 SLC17A7 SLC26A1 SOX11 SPAG7 ST3GAL6 STK10 TFDP1
TGFB3 TIMP2 TMEM230 TMEM97 TMT1A VWA7 WWC2 ZNF586

Down-regulated or lower (159):
TARBP1, IHH, SEC61A2, ECPAS, CDC14A, SRC, STAT5B, ZMYM2, CAD, MYL9, B3GALT1, EAF2, BTN3A1, NRIP3, CAPN1, ACTR5, UBE3B, EIF1, SNCA, DOK4, ANKRD36BP2, HSD17B12, ITIH4, CPSF7, YJU2,
PRR16, BAD, TMEM242, AGK, TRAPPC6A, CES3, CROCC, ADGRE5, CDKL5, CENPC, BICD2, LGR4, LINC01565, FBN1, CACNG2, C2CD2, DNAJC6, MAGI1, NUP93, GPR161, EML3, HFE, ING1, NUS1P3, CRIPT,
DOK2, PIGK, FBLN2, NUP210, TIMM17B, DOT1L, AURKA, BMAL1, GZMB, MNAT1, SLC25A46, GLOD4, F2, CYP2A7P1, LILRB3, INF2, ME2, PGRMC1, ANXA2P3, AOX1, ICA1, DNAH17, RRN3P1, OXCT1, BLCAP,
DLGAP1, CNPY2, NAV2, DCAF7, BRD3, CNOT6, FBN2, GPR137, PDE4DIP, PIGB, CDKN1A, CAMK2G, AKAP9, TATDN2, SMNDC1, MOG, INTS3, PIK3C2B, RBM48, JADE2, GATA3, CYP1A1, ACSBG1, KCNJ14, DICER1,
RAB27A, ZKSCAN5, CETN3, ARL4C, LINC00652, AKT1, ABCC6, ETS2, SHB, IFNA14, EED, CABIN1, HILPDA, HNRNPU, NUP133, BRD4, ZC2HC1C, OGT, ADD3, MTCL1, HLA-DMA, RECK, CD24, CDKN2D, ATP4B,
RIDA, ATP2A3, LYRM1, SNRPD3, APOBEC1, DHTKD1, KIAA0319L, ACSL5, CRHR2, DSCC1, NRP1, P2RY13, FBXO11, KARS1, CDC42, OXA1L, CD14, CDC42EP2, EIF3G, YRDC, BAZ2A, ATP7A, IL22RA1, KNG1, DUSP3,
DDX43, DEGS1, ATP8B2, CRYAB, BLK, G6PC2, SPTAN1, HR44, ARHGAP25
